# AA-85-KR83_1uM

Organism: Homo sapiens
Source: Harmonizome dataset NIBR DRUG-seq U2OS MoA Box Gene Expression Profiles
Set type: drug perturbation
Association: gene-drug perturbation associations by differential expression of gene following drug perturbation
Measurement: gene expression by RNA-seq

Dose=1uM, methyl 5-[(E)-(tert-butylcarbamothioylhydrazinylidene)methyl]-1-(2,4-difluorophenyl)pyrazole-4-carboxylate, GPR35 antagonist targeting GPR35 (Novartis, 9581011)

Increased expression (2):
- RHOG (ras homolog family member G)
- PPDPF (pancreatic progenitor cell differentiation and proliferation factor)

Link: https://pubchem.ncbi.nlm.nih.gov/compound/9581011
